Organism: Homo sapiens
Source: Enrichr library Sciplex Drug Perturbation Signatures 2025
Set type: genes differentially expressed after treatment with a drug or compound
Resource: https://jaspar.elixir.no/

Up-regulated or higher (500):
BSG, SNRPB, SIL1, VOPP1, TCF12, NUDC, TAF3, RNF111, STK38, PPP1R9A, IFT81, SYNE2, RPL37A, KRT18, ZBTB35, STAG2, ARID4B, CTNNAL1, ZNF367, AKR1C3, TGIF1, MKI67, STAT5B, NAP1L1, LLGL2,
ASH1L, UQCRQ, GCLM, RB1CC1, RPL23A, SMC3, PRPS2, SLC7A11, USP7, KIAA0232, TRAP1, WNT7B, KAT2B, ARID1B, FANCA, MTMR4, SPRED2, YTHDF2, PHACTR2, CYP4F3, AP4E1, RPLP2, MORC4, EP300, ABCC1,
NCAPD2, USP54, GFPT1, EP400, HECW1, SLCO3A1, ATG13, STX8, COASY, XPO1, PTBP1, EPB41L2, TUBB4B, PKN1, KAT6A, PRAG1, SMC4, SLC44A1, DBF4, TMPO, BUB1, KIF4A, PSMD8, DDX17, COPB2,
MPHOSPH9, NOL4L, IER5L, IL1R1, KTN1, IQGAP1, KPNB1, TMTC3, COX6A1, RAPGEF1, MAGI2, CLOCK, PCDH9, POLR2L, PRR11, TRMT112, RNF115, PSMB3, MYO10, CDYL, CADM1, RPAP3, PTRH2, LRRFIP1, CCT7,
DSPP, NOP56, RPS6, AKR1B10, DNAJC5, CAPN1, ROCK1, DDX24, PCM1, UIMC1, FUBP1, NF2, UBQLN1, DLG5, CAMKMT, MBD4, UBE2D3, LOC112694756, DCAF7, TTC7A, RPLP1, UGGT2, GRB2, SETDB1, PEBP1,
PARN, SYPL1, H2AZ1, PLCE1, MELK, EPRS1, FLNA, SPATS2, BRI3BP, FARSB, PSMA7, HIPK2, CYRIB, SLIT3, KIF23, FANCL, TPM3, PDLIM5, TICRR, LARP4B, CD320, ATRX, TOP2A, CUL4B, PIK3C2A,
ANKRD17, CARNMT1, CCT5, VPS72, DLG1, EIF4G3, RBM15, KANSL1, CLPTM1, PHLPP2, HAT1, METTL15, ARHGAP11B, GPS2, TMED3, PTGES3, KNTC1, GMNN, NSUN2, HNRNPA2B1, HELLS, GSR, TMBIM6, ZFP30, MTPN,
SHLD2, ANKRD11, DDX56, THADA, AFF4, KIF20B, SET, KPNA2, RICTOR, CENPE, POLR1A, VIM, SLTM, ASXL2, BAZ1B, COPS2, TPX2, CDR2L, EIF1, SOCS4, ALDH1A1, CDKAL1, TMEM164, FKBP4, GLI2,
HJURP, PSMD11, CDC16, ACTN4, PTP4A2, BUD23, ZNF766, POLK, GART, EPDR1, SPIDR, ZNF142, RNGTT, ACTR2, CTNNB1, ACTN1, ENOX2, EXOC4, PDE4D, NUDT5, SLC7A5, LSM3, JMJD1C, WAPL, FLNB,
FGG, MAP1B, AURKA, ELOVL6, STX6, NAA25, QKI, CPSF2, PDIA6, GDE1, PLCH1, FANCI, DNMT1, DENND3, RSL1D1, ZMYND8, ATG10, PSMD2, TK1, AIG1, PPP2R5E, CENPF, PLEKHA6, SSRP1, SRPK2,
SUZ12, S100A4, ARL4C, ANLN, SOX9, BABAM2, HELZ, ECE1, SLC39A9, UBA52, NUP62, DNAJC1, MPRIP, NR3C1, SSR2, DHCR7, H1-3, PKM, SPOPL, SLC1A5, ZNF618, LRIF1, RAB3D, POTEF, TKT,
UCK2, PIEZO1, PLEKHM3, CKAP2, ITGB1, CCT3, ORAI2, MRPS34, SLC30A9, HSPD1, PUM2, CAPZA1, COX8A, TIAL1, UBE2D2, RBM47, KIF18A, ZMYND11, SLC5A11, RPL19, RPL15, PROC, GAN, LTN1, PRRC2C,
SPC25, NIN, H2AX, DPY19L1, ALDH3A1, ERCC6L2, CHLSN, MACF1, OTUD7B, GAPDH, TRIM65, TMEM131, LRIG1, RFWD3, TUBA1B, HACD2, WWC3, AHNAK2, HSP90AA1, RYBP, R3HDM2, EZR, ABHD12, TNFRSF10A, CENPK,
PTMS, NPAS2, WWC2, IMMP2L, GNPDA1, RCC1, SLC3A2, ZFR, CTCF, TFCP2, RFX3, TACC3, SAMD11, STIP1, PLEC, SLC25A33, DDB2, CHAF1A, ALMS1, PIAS1, NUCKS1, HNRNPU, RPL18, CTDSPL2, DOCK10,
COPB1, PGK1, UTP20, MARCKS, TMED10, FTL, NCBP3, MAP2K4, APRT, U2SURP, ORC4, FOXM1, PPCDC, TMEM184B, PRKRIP1, PLEKHA7, AP3B1, PTP4A1, RPLP0, GLG1, COL5A2, KRIT1, CDK13, STMN1, ERC1,
SLC12A2, TRIP12, CYB561, HEATR5A, ECD, SON, TANGO6, EIF3H, DIAPH2, KRT8, BLVRB, RABL6, EMC10, H3-3B, SLC15A4, CKAP5, ENO1, PPP1R12A, EGFR, TAGLN2, MCPH1, EIF2B3, CMIP, DMWD, TP63,
CD81, SPTBN1, PRKDC, ACLY, NCAPD3, GTF3C1, GPD2, SLC4A2, AKAP8L, KDM5A, BAZ2B, MICU2, ARHGAP42, GPRIN3, CCT4, PBX3, BARD1, NCAPG, APOO, SEPTIN10, LPAR1, RBM3, ZNF251, RPS27, VPS53,
SNAP47, KIF21A, PHB2, PPP5C, RBBP7, PPP3CA, RNASE12, RHOA, FAF1, ASPH, NT5DC1, CD2AP, ARPP19, MAU2, AKR1B1, DIAPH1, ECPAS, SEC24C, LPCAT1, CCDC85B, SERBP1, KCTD1, GALNT14, EIPR1, IARS2,
FOXK2, RYK, NDUFV3, SUMO1, ANXA2, RRBP1, EREG, SLF2, ZNRF3, HOOK3, RPS27A, TBC1D5, NCOR2, CEP128, NIPBL, HSP90B1, TMEM260, TJP1, MAP4K3, KMT2A, HDGF, TMEM209, LMNB1, NSD2, FGFR1,
MTBP, PIGM, TOMM40, CDK12, NDUFB9, FIGN, LONP1, PCSK5, NT5C3A, DYNC2I2, EZH2, CPLX2, ATP8B1, CEP152, KRT81, KIF18B, TPI1, LIN9, PALS2, HNRNPUL1, EIF3D, ZNF706, EEF2, NUCB1, BMPR1A

Down-regulated or lower (499):
DDHD2, PLCB4, REEP3, CABLES1, ABI1, USP36, UNC13B, BNC2, RPS29, PPIB, NBEA, SRGAP1, ASAP1, ZNF33A, CRACD, PER2, LAMB1, NR4A1, BCL2L1, MTCL1, UBE3C, SCGB2B2, GAREM1, UBE2H, LDLRAD4,
YWHAQ, DNMT3A, ETNK1, SLC35B4, DIS3L2, SERPINA2, LRP5, UTRN, ITSN1, WBP1L, FNDC3A, CLIP1, SHTN1, S100A6, IBTK, CPLANE1, MUC5AC, SYT1, TBC1D8, MPP3, STAT3, ZMYM2, TBL1XR1, HNRNPA1, FRK,
S100PBP, UBE4A, TPM4, AATF, CSGALNACT1, GOLGA2, IGF2BP2, CP, FBXO16, TMC7, SOX4, ATXN2, N4BP2L2, HGSNAT, CSPP1, CTPS2, LRMDA, BTG1, SMOX, SEL1L3, LHFPL2, USO1, LRBA, VPS41, HERC4,
PMEPA1, SERINC5, TLK2, HNRNPF, CAPNS1, HERC1, CORIN, CLDN2, LIMS1, TMEM165, TAX1BP1, PACS1, CCAR1, TM4SF20, CALD1, TFRC, TTC28, CAPZA2, MDFIC, NECTIN2, ZMAT4, CSNK2A2, TOB1, CD44, PICALM,
CHCHD3, DGKH, SMAD3, HP1BP3, LMTK2, DAPK1, RAB1A, THOC2, RPL3, FAU, ZC3HAV1, ENOSF1, ZFC3H1, FAM193A, KLF5, GPCPD1, UACA, TMOD3, NFAT5, HNRNPC, RIOK3, TNS3, ARFGEF2, DAG1, STK24,
FRMD3, PRICKLE2, GCLC, MISP, SMARCC1, PDIA3, CACNA2D1, ELP4, BCAS3, ARHGEF28, STYXL1, AHI1, KPNA1, TFDP2, ERBB3, ACBD6, BMP6, STAM2, GABPB2, MVP, DHX57, PHF3, BIRC6, GBE1, PTPRM,
MPZ, GULP1, IGFBP4, UBE2E1, AGMO, PDE8A, SMOC1, IQGAP2, ZNF609, RNF13, PTGR1, SLC2A3, SMURF1, TGFBR3, ERRFI1, PHYKPL, ADCY9, EHBP1, FAM120B, PLD3, TXN2, KLHL5, PCNX2, CDC42EP4, SMARCC2,
SNRNP200, ST6GAL2, LPGAT1, SCAF8, AVEN, CCDC57, MARCHF7, SYT17, RNF19A, TTC1, CPT1A, NUBPL, USP34, YIPF4, ADNP, HKDC1, TACC1, SND1, WWTR1, RBM33, PCCA, UBE2E3, RNASEH1, CACNA1D, CHD7,
RPL13A, ABCC3, FAR1, SLC22A3, FSTL4, SPACA6, ATRN, NSMCE2, CD63, TTC27, FYCO1, KAT6B, NRG1, KCNT2, TVP23B, ATXN1, NRP1, GAB2, DNM1, PLIN4, CEP112, TTC17, VPS50, RPS19, CUX1,
EIF4B, ARHGAP18, ADAM17, RBFOX3, AVPI1, SOS2, ANK3, NBAS, ZNF721, HIP1, ERC2, THSD7A, FBXL18, KMT5B, DPYD, SIPA1L3, ATP1B3, AGFG1, ARHGAP12, SECISBP2L, TRIO, PARD3B, CEMIP, CRTC3, AKT3,
TOB2, MYO1E, RNF145, ZP3, NCOA3, ARL6IP5, ATXN10, CSTPP1, PRKD1, TNFSF15, ZSWIM6, GOLGB1, UBE2R2, ZNF148, ZBTB20, FHIT, MYO1D, TENT2, RPRD2, MSRA, PDE3A, USP32, RPL7A, MLPH, NR5A2,
PLD5, MCU, SMYD3, WWP1, MAP3K8, RARRES1, PLK2, LTBP1, ARFGEF1, SLC45A4, MUC5B, ANKS3, TNPO1, ARSD, TGFB2, ABHD2, CLU, SMG6, CNTN1, NINL, MPZL1, RORA, VCL, VCAN, ARL15,
KDM3B, PEAK1, CD55, SANBR, SMC6, TPM1, UBR4, SENP6, PYGL, RUFY1, GPRC5A, DSTYK, CNTNAP3B, DENND1A, TGFBR2, MYADM, LRP1B, RHPN2, SOAT1, NFIB, CEP95, MAP2K1, PDGFD, THSD4, SMC5,
UBAC2, PPP4R3A, RERE, PLCB1, CNNM2, PARP4, ABCC2, SNX29, PDS5B, FOXP1, SGCE, KIAA0319, HECTD1, SPPL2A, OSBPL1A, HOMER2, PRKAR1A, KCNK5, NUDCD3, GABRB3, ANXA4, FCGBP, CST3, SLK, AVL9,
ZFYVE9, UBE2Z, CTBP2, PTPRJ, PLAUR, RARS1, ARID2, FBXW8, NT5C2, INO80, IL6ST, RPS3, SERPINE1, USP53, MED13, DSTN, RBM26, KYNU, OPA3, DUSP16, DPP8, ARHGAP5, UBAP1, TMEM245, IKBKB,
ELOF1, RACK1, RPS5, ALDH3A2, EFNA5, FBXL2, WRN, SLC27A2, SH3KBP1, PSD3, TRAPPC9, DENND4C, PCNX1, SCMH1, MGLL, KIFC3, GMDS, SIPA1L1, RPS16, G3BP2, IGSF1, COL4A5, TIMD4, PATJ, RABGAP1L,
RPS11, CDC42BPB, OXSR1, MKLN1, TXNRD1, RBM6, EVA1C, RPN1, XIAP, KHDC4, NEMF, VTI1A, TMEM65, FAM177A1, TARS1, FN1, WWC1, GNS, NSD1, CNOT4, TTC3, SRSF4, COA1, SMARCA5, NEBL,
TNFRSF10B, GEN1, SREBF2, CNPY2, HADHA, LPP, DOCK5, LGALS12, CTNNA1, KIAA1958, EYA4, ATP5F1B, RAP1B, NEDD4, UGDH, FNDC3B, AUTS2, TRIM37, PTPN12, CA12, HEATR5B, RABEP1, DNAAF9, MYO9A, CRIM1,
MORF4L2, MGAT5, GOLPH3L, KLHDC10, TANC2, ARHGAP26, PAPPA, PTK2, TANC1, PON2, VPS8, RNF43, SLC38A2, NR1D2, SQSTM1, NBEAL1, WDFY3, TM9SF3, MICU1, ECT2, CEMIP2, CYB5B, FAM107B, ACSL3, EPB41L4A,
APPBP2, PTCD3, CYP24A1, GRAMD1A, MAVS, KIF13A, MAPK6, RPS4X, HM13, PARD3, MED14, PDK4, YWHAZ, PTPRK, MYOF, KANTR, ATXN7L1, PTPRS, FOSL1, SETD2, PRRC2A, AP2A2, RNASE3, PLEKHH2

Set: A549 AMISULPRIDE 1ΜM 24H
